Gene list: Cerebellum Coexpressed Gene Module PMID17101986
Species: Mus musculus
Database: Enrichr library HDSigDB Mouse 2021
Study: PMID:17101986
Set type: gene signatures collected for Huntington's disease research
Resource: https://www.hdinhd.org/

Genes (844):
Aasdhppt, Abcc10, Abcc8, Ablim1, Ablim3, Abr, Acap2, Acbd3, Acot13, Acvr2b, Adam11, Adam22, Adam23, Adarb1, Adgrb2, Adnp, Adora1, Aff2, Ahdc1, Aifm1, Aimp1, Akap9, Alcam, Aldoc, Amt,
Anapc13, Ank1, Ank3, Ankrd12, Ankrd17, Ankrd28, Ankrd6, Ap1s1, Ap2a2, Apc2, App, Aqr, Arf3, Arfgap2, Arhgap29, Arhgap32, Arhgef4, Arid3a, Arid4a, Arih2, Armc8, Armcx4, Arnt2, Art3, Arvcf,
Asb1, Asgr1, Asphd1, Atad2b, Atg4b, Atp11b, Atp2a3, Atp6v0e2, Atp6v1g2, Atp7b, Atrx, Atxn1, Atxn2l, B4galt2, Bap1, Baz2a, Baz2b, Bbip1, Bcl11a, Bcl6, Bcl9, Bdh1, Bicd1, Bicral, Bmi1,
Bola2, Brd1, Brd8, Brme1, Brsk2, Btbd3, Btg1, Bub3, C2cd2, C2cd5, Cabin1, Cacna1a, Cacnb1, Cad, Cadm1, Calb2, Camk1, Camk2b, Camk4, Camkk2, Cand2, Capn15, Capn7, Caprin1, Cbfa2t3,
Cblb, Cbln1, Cbx1, Ccdc6, Ccdc85b, Ccng2, Ccni, Ccnt2, Cct4, Cct7, Cd200, Cdc14b, Cdc23, Cdc42bpa, Cdc7, Cdh15, Cdh18, Cdh2, Cdh22, Cdh4, Cdh8, Cdipt, Cdk13, Cdk8, Cdkl5,
Cdkn1b, Cdkn2d, Cdr1, Cdr2l, Cel, Celf1, Celsr2, Cep170, Cep57, Cgrrf1, Chd9, Chgb, Chn2, Chrd, Chrna3, Chst1, Chtop, Cic, Cit, Clasp1, Clgn, Clip1, Clk1, Clock, Clstn3,
Cnbp, Cnot2, Cntn1, Cntn6, Cobl, Cog2, Col11a1, Col13a1, Col9a2, Cox20, Cox4i1, Cox6a1, Cpsf4, Cpt1b, Creb1, Crhr1, Crtam, Crtc1, Cry1, Crym, Csdc2, Csnk1a1, Csnk1g2, Cspg5, Ctbp2,
Ctcf, Ctnna1, Ctnna2, Cux1, Dao, Dcp2, Dctn6, Ddn, Ddx39b, Dek, Dennd4a, Dffb, Dgkd, Dgkg, Dhx15, Dhx29, Dhx30, Dhx9, Dicer1, Dido1, Dis3, Dlgap2, Dlgap4, Dmtf1, Dmtn,
Dnajc9, Dnal4, Dnm3, Dnmt1, Dop1b, Dpy19l1, Dpysl4, Dscam, Dtnb, Dusp7, Dyrk1a, E2f3, Edrf1, Eed, Efnb3, Egfl8, Ehd1, Eif1ax, Eif3d, Eif4b, Eif5b, Elavl1, Elf2, Elk1, Elp1,
Emid1, En2, Epb41l1, Ephb1, Ephb3, Ephb6, Epm2aip1, Erc1, Ercc3, Eri3, Erp44, Etfb, Etv1, Exosc10, Exph5, Extl3, Ezh1, F12, Fabp7, Faim2, Fam110b, Fam193a, Fancc, Fancg, Fancl,
Fat2, Fdxr, Fgf5, Fgf9, Fgfr1, Fkbp1b, Fkbp4, Flrt2, Flt3, Fmr1, Fnbp1, Fnbp4, Foxg1, Foxj2, Foxj3, Foxn3, Foxo3, Fry, Fscn1, Fubp1, Fut9, Fzd7, Gabarapl1, Gabarapl2, Gabra2,
Gabra5, Gabra6, Gabrd, Garre1, Gcc2, Ggh, Glce, Gna11, Gnaz, Gnb2, Gnb3, Gne, Gnrh1, Gpatch8, Gpld1, Gpr176, Gramd1b, Greb1, Grhpr, Gria2, Grik2, Grin1, Grin2c, Grm1, Grm5,
Gse1, Gtf3c2, Gucy1b1, H2az2, H4c14, H4c2, H4c6, Hars2, Hectd4, Helz, Hipk1, Hltf, Hnrnpa1, Hnrnpa3, Hnrnpdl, Hnrnph3, Hnrnpm, Hnrnpu, Homer3, Hrh1, Hs3st1, Hsf2, Hspb2, Htatsf1, Icam5,
Ift20, Igsf3, Il11, Il16, Ilf3, Imp4, Ing3, Inpp5j, Insm1, Ints10, Ip6k1, Itpa, Itpk1, Itsn2, Jakmip2, Jarid2, Jmjd1c, Jrk, Kat6a, Kat7, Kat8, Katnb1, Kazn, Kcna1, Kcnab2,
Kcnd1, Kcnd2, Kcnd3, Kcnf1, Kcnh2, Kcnj12, Kcnj3, Kcnj4, Kcnk1, Kctd2, Kdm4c, Kdm5b, Khdc4, Khdrbs1, Kidins220, Klf7, Klhl21, Klhl4, Kmt2a, Krt33a, L1cam, L3mbtl1, Lage3, Lcat, Lhx1,
Lhx2, Lin37, Lmnb1, Lmo3, Lpcat3, Lrch1, Lrrc37, Lsm14a, Luc7l3, Lyrm9, Lyst, Mab21l1, Madd, Magi1, Magi2, Maml1, Man2a1, Map3k1, Map3k10, Map3k12, Map3k4, Map7, Mapk6, Mapk8ip1, Mapk9,
Mapkbp1, Marchf6, Marchf7, Mark3, Mast3, Matk, Mau2, Max, Mcf2l, Me1, Mecp2, Med13l, Med6, Meis1, Mettl18, Mettl3, Mfap3, Mfn2, Mical3, Micu2, Mid1, Mid2, Minar1, Mindy2, Mmd,
Mmp24, Morc3, Mphosph9, Mpp3, Mta1, Mtcl1, Mtcl2, Mterf4, Mtf2, Mtmr3, Mtmr4, Mtss1, Mutyh, Myl6b, Myt1, N4bp2l2, Nab1, Nab2, Nagpa, Ncoa2, Ncoa6, Ndn, Ndufa6, Ndufaf3, Ndufb5,
Ndufb8, Ndufs5, Nelfa, Neurod1, Nfatc2ip, Nfia, Nfib, Nfx1, Ngdn, Nhlh2, Nipal3, Nipbl, Nktr, Nlgn1, Nme5, Nono, Nop14, Nova1, Npas2, Npepps, Npff, Npr2, Nptx1, Nr2c1, Nrep,
Nrg2, Nrgn, Nrip1, Nrxn3, Nsmaf, Nudt21, Nup153, Nup205, Nup50, Oat, Oaz2, Ogg1, Ogt, Omg, Osbpl2, Oxsr1, P2rx4, Paf1, Pafah1b3, Pak3, Pak5, Palm, Pan2, Pank3, Papola,
Papolb, Pard6a, Parp2, Patj, Pax6, Paxip1, Pbp2, Pcbp3, Pcbp4, Pcca, Pcdh8, Pcdh9, Pcdha6, Pcdha7, Pcdha8, Pcf11, Pcgf3, Pcmtd2, Pde2a, Pde3b, Pde4dip, Pde8b, Pdia2, Pdk2, Pdzk1,
Pgam2, Phc2, Phf2, Phf21a, Phf24, Phf3, Phip, Phka2, Phtf1, Pi4kb, Pias2, Pik3r3, Pikfyve, Pisd, Pja2, Pkd1, Pkig, Pkn2, Pla2r1, Plcb1, Plcb4, Plcg1, Plch2, Plcl1, Pld2,
Plekha6, Plpp2, Plppr4, Pms1, Pms2, Pnisr, Pnn, Pogz, Polb, Pole, Pole3, Polr2b, Polr2h, Pou2f1, Ppfia1, Ppfia4, Ppip5k1, Ppm1h, Ppp1cc, Ppp2r5b, Ppp6r1, Ppp6r2, Ppt2, Pqbp1, Prkar2b,
Prkca, Prkcq, Prox1, Prpf3, Prpf40a, Prpf4b, Prps1, Prpsap2, Prrc2b, Prune2, Psd, Psd3, Psip1, Psmb7, Ptpn2, Ptpn20, Ptpn4, Ptprn, Ptprn2, Ptpro, Ptprr, Pum2, Pura, Pvalb, Pyroxd1,
Rabepk, Rabgap1, Rabggtb, Rad52, Raf1, Ralgapa1, Ralgds, Ralyl, Ranbp2, Rangap1, Rapgef5, Rbck1, Rbfox2, Rbm10, Rbm14, Rbm39, Rbm4, Rbm4b, Rbm5, Rce1, Rchy1, Reep5, Reln, Rev3l, Rfc3,
Rfc4, Rgp1, Rgs11, Rhobtb2, Rimbp2, Rims1, Ripor2, Rit2, Rmnd5a, Rnf103, Rnf114, Rnf115, Rnf144a, Ror1, Rpl22, Rragd, Rrm1, Rsbn1, Rsl1d1, Rtn2, Rundc3b, Runx1t1, Rybp, Sacs, Safb,
Safb2, Samd14, Sart1, Sart3, Sbf1, Scaf11, Scgn, Scn2a, Scrn1, Sec14l5, Sel1l3, Sema6c, Senp6, Sephs1, Serbp1, Setbp1, Setd1a, Setdb1, Setx, Sf1, Sfi1, Sfxn3, Sgsm2, Sh3bgr, Sh3gl3,
Shc3, Shmt1, Slc1a6, Slc20a1, Slc22a5, Slc26a2, Slc35a1, Slc36a1, Slc39a6, Slc6a7, Slc7a6, Smad1, Smad3, Smad4, Smarcd2, Smc1a, Smc3, Smc5, Smchd1, Smg1, Smg7, Smim10l1, Smndc1, Smpd4, Sned1,
Snn, Snph, Snrk, Snrnp40, Snrpa1, Snrpn, Socs5, Socs6, Sod1, Sorcs3, Sox5, Sparcl1, Specc1l, Spen, Spock1, Spry2, Sptb, Srgap2, Srrm1, Srsf1, Srsf10, Srsf11, Srsf3, Ss18l1, St18,
St7, St8sia5, Stag1, Stag2, Stk10, Stk11, Stoml1, Ston1, Stxbp5l, Sumo2, Sun1, Susd6, Suz12, Syne1, Syne2, Syngr4, Synj2, Synm, Syt2, Syt5, Taf2, Taf5l, Tarbp2, Tbc1d9, Tbp,
Tcerg1, Tcfl5, Tecr, Tenm1, Tenm4, Terf1, Tfap2a, Tfap2b, Tfdp1, Thumpd1, Thy1, Tial1, Tiam1, Timp4, Tle2, Tll1, Tln2, Tmcc1, Tmeff1, Tmem268, Tmod1, Tnfrsf25, Tnrc6b, Tob2, Top2b,
Topors, Tpd52, Tpm2, Trappc8, Trdmt1, Trim3, Trim32, Trim33, Trim9, Trio, Tspan3, Tspoap1, Tstd2, Tubb4a, Tulp3, Tut4, U2surp, Uba2, Ube2i, Ube4a, Ubn1, Ubr2, Ubtf, Unc5b, Upf1,
Upf3a, Uros, Usp1, Usp24, Usp32, Usp33, Usp9x, Usp9y, Utp18, Utp20, Vamp4, Vgf, Vps13a, Vps13d, Vps26a, Vps4b, Wapl, Wasf1, Wasf3, Wdr47, Wnt10b, Wscd1, Xpo1, Xrcc5, Ykt6,
Yme1l1, Ythdc1, Ythdc2, Ywhaq, Zbtb14, Zbtb18, Zc3h14, Zc3h4, Zcchc14, Zdhhc17, Zfc3h1, Zfr2, Zic1, Zic2, Zic3, Zmynd11, Zp2, Zscan26, Zzz3
